Gene list: AF-65-CU85_0.01uM
Species: Homo sapiens
Database: Harmonizome dataset NIBR DRUG-seq U2OS MoA Box Gene Expression Profiles
Description: Dose=0.01uM, 2-Amino-4-phosphonobutyric acid, mgluR6 Antagonists targeting GRM6 (Novartis, 2207)
Link: https://pubchem.ncbi.nlm.nih.gov/compound/2207
Set type: drug perturbation
Association: gene-drug perturbation associations by differential expression of gene following drug perturbation
Measurement: gene expression by RNA-seq

Increased expression (81):
- MCM4 (minichromosome maintenance complex component 4)
- LGALS1 (galectin 1)
- FAU (FAU ubiquitin like and ribosomal protein S30 fusion)
- S100A6 (S100 calcium binding protein A6)
- NDUFA11 (NADH:ubiquinone oxidoreductase subunit A11)
- COX5B (cytochrome c oxidase subunit 5B)
- MYH7 (myosin heavy chain 7)
- TMSB10 (thymosin beta 10)
- RPL35 (ribosomal protein L35)
- RPL28 (ribosomal protein L28)
- APRT (adenine phosphoribosyltransferase)
- NDUFS4 (NADH:ubiquinone oxidoreductase subunit S4)
- NDUFB11 (NADH:ubiquinone oxidoreductase subunit B11)
- RPLP2 (ribosomal protein lateral stalk subunit P2)
- UQCR10 (ubiquinol-cytochrome c reductase, complex III subunit X)
- RPL18A (ribosomal protein L18a)
- RPS27 (ribosomal protein S27)
- UBC (ubiquitin C)
- S100A2 (S100 calcium binding protein A2)
- SNRPD3 (small nuclear ribonucleoprotein D3 polypeptide)
- ELOB (elongin B)
- SNU13 (small nuclear ribonucleoprotein 13)
- POLR2I (RNA polymerase II subunit I)
- RPS18 (ribosomal protein S18)
- GSTP1 (glutathione S-transferase pi 1)
- C19orf33 (chromosome 19 open reading frame 33)
- NDUFS5 (NADH:ubiquinone oxidoreductase subunit S5)
- RPS19 (ribosomal protein S19)
- ANXA2 (annexin A2)
- RNF181 (ring finger protein 181)
- GGT1 (gamma-glutamyltransferase 1)
- SNRPD2 (small nuclear ribonucleoprotein D2 polypeptide)
- NDUFB9 (NADH:ubiquinone oxidoreductase subunit B9)
- COX6A1 (cytochrome c oxidase subunit 6A1)
- ROMO1 (reactive oxygen species modulator 1)
- TIMM10 (translocase of inner mitochondrial membrane 10)
- RPS29 (ribosomal protein S29)
- TOMM5 (translocase of outer mitochondrial membrane 5)
- RPS9 (ribosomal protein S9)
- NACA2 (nascent polypeptide associated complex subunit alpha 2)
- S100A9 (S100 calcium binding protein A9)
- NDUFB6 (NADH:ubiquinone oxidoreductase subunit B6)
- PSMB3 (proteasome 20S subunit beta 3)
- PSMB6 (proteasome 20S subunit beta 6)
- UQCR11 (ubiquinol-cytochrome c reductase, complex III subunit XI)
- HDGF (heparin binding growth factor)
- SSR4 (signal sequence receptor subunit 4)
- POLR2F (RNA polymerase II, I and III subunit F)
- UFD1 (ubiquitin recognition factor in ER associated degradation 1)
- POLR2L (RNA polymerase II, I and III subunit L)
- MRPL51 (mitochondrial ribosomal protein L51)
- TMEM258 (transmembrane protein 258)
- RPS16 (ribosomal protein S16)
- PSMA3 (proteasome 20S subunit alpha 3)
- RPL39 (ribosomal protein L39)
- RPL27 (ribosomal protein L27)
- RPLP1 (ribosomal protein lateral stalk subunit P1)
- RPP21 (ribonuclease P subunit p21)
- PSMB1 (proteasome 20S subunit beta 1)
- MRPL14 (mitochondrial ribosomal protein L14)
- UBA52 (ubiquitin A-52 residue ribosomal protein fusion product 1)
- RPL37 (ribosomal protein L37)
- COX4I1 (cytochrome c oxidase subunit 4I1)
- MYL12B (myosin light chain 12B)
- COPS6 (COP9 signalosome subunit 6)
- CDC20 (cell division cycle 20)
- ATP5F1A (ATP synthase F1 subunit alpha)
- CRYAB (crystallin alpha B)
- RPL19 (ribosomal protein L19)
- NDUFA2 (NADH:ubiquinone oxidoreductase subunit A2)
- RPS5 (ribosomal protein S5)
- PFDN5 (prefoldin subunit 5)
- NUDT5 (nudix hydrolase 5)
- RPS10 (ribosomal protein S10)
- FRG2 (FSHD region gene 2)
- PPDPF (pancreatic progenitor cell differentiation and proliferation factor)
- NNMT (nicotinamide N-methyltransferase)
- RPS17 (ribosomal protein S17)
- COX6B1 (cytochrome c oxidase subunit 6B1)
- C12orf57 (chromosome 12 open reading frame 57)
- NDUFA13 (NADH:ubiquinone oxidoreductase subunit A13)

Decreased expression (10):
- ARHGAP35 (Rho GTPase activating protein 35)
- NFKBIA (NFKB inhibitor alpha)
- PKM (pyruvate kinase M1/2)
- CCDC22 (CCC complex scaffolding subunit CCDC22)
- TFG (trafficking from ER to golgi regulator)
- PGM1 (phosphoglucomutase 1)
- HDAC8 (histone deacetylase 8)
- LRRC37B (leucine rich repeat containing 37B)
- IST1 (IST1 factor associated with ESCRT-III)
- DHDDS (dehydrodolichyl diphosphate synthase subunit)
